Organism: Homo sapiens
Source: Harmonizome dataset DeepCoverMOA Drug Mechanisms of Action
Set type: drug perturbation
Association: gene-small molecule associations by differential expression of gene following small molecule perturbation
Measurement: protein expression by mass spectrometry

High expression (100):
- NCKAP1L (NCK associated protein 1 like)
- CNTRL (centriolin)
- ZNF175 (zinc finger protein 175)
- NR1D2 (nuclear receptor subfamily 1 group D member 2)
- FGG (fibrinogen gamma chain)
- NDFIP1 (Nedd4 family interacting protein 1)
- FN1 (fibronectin 1)
- FGA (fibrinogen alpha chain)
- TSPAN3 (tetraspanin 3)
- FGB (fibrinogen beta chain)
- FDFT1 (farnesyl-diphosphate farnesyltransferase 1)
- ECM1 (extracellular matrix protein 1)
- F13A1 (coagulation factor XIII A chain)
- NCOA4 (nuclear receptor coactivator 4)
- LAPTM4A (lysosomal protein transmembrane 4 alpha)
- B4GALT3 (beta-1,4-galactosyltransferase 3)
- STARD4 (StAR related lipid transfer domain containing 4)
- HMGCS1 (3-hydroxy-3-methylglutaryl-CoA synthase 1)
- INPP5J (inositol polyphosphate-5-phosphatase J)
- ZDHHC9 (zDHHC palmitoyltransferase 9)
- APOB (apolipoprotein B)
- SLC6A17 (solute carrier family 6 member 17)
- TMEM200A (transmembrane protein 200A)
- BAHCC1 (BAH domain and coiled-coil containing 1)
- NDST2 (N-deacetylase and N-sulfotransferase 2)
- DNAAF2 (dynein axonemal assembly factor 2)
- ZNF431 (zinc finger protein 431)
- NDFIP2 (Nedd4 family interacting protein 2)
- IDI1 (isopentenyl-diphosphate delta isomerase 1)
- GVINP1 (GTPase, very large interferon inducible pseudogene 1)
- SCD (stearoyl-CoA desaturase)
- LRP6 (LDL receptor related protein 6)
- DNAH2 (dynein axonemal heavy chain 2)
- SLC49A4 (solute carrier family 49 member 4)
- FGFR4 (fibroblast growth factor receptor 4)
- PLEKHH2 (pleckstrin homology, MyTH4 and FERM domain containing H2)
- NBR1 (NBR1 autophagy cargo receptor)
- CD63 (CD63 molecule)
- PRX (periaxin)
- RNF149 (ring finger protein 149)
- MSMO1 (methylsterol monooxygenase 1)
- TAX1BP1 (Tax1 binding protein 1)
- GINM1 (glycosylated integral membrane protein 1)
- FAM53B (family with sequence similarity 53 member B)
- ARHGEF4 (Rho guanine nucleotide exchange factor 4)
- GJB3 (gap junction protein beta 3)
- ITM2C (integral membrane protein 2C)
- EME1 (essential meiotic structure-specific endonuclease 1)
- GSTA1 (glutathione S-transferase alpha 1)
- SDCBP (syndecan binding protein)
- DHCR7 (7-dehydrocholesterol reductase)
- SELENOO (selenoprotein O)
- ITM2B (integral membrane protein 2B)
- TNFRSF10D (TNF receptor superfamily member 10d)
- RNF13 (ring finger protein 13)
- TNFRSF21 (TNF receptor superfamily member 21)
- ERG28 (ergosterol biosynthesis 28 homolog)
- ST6GALNAC4 (ST6 N-acetylgalactosaminide alpha-2,6-sialyltransferase 4)
- FGFBP1 (fibroblast growth factor binding protein 1)
- TYRO3 (TYRO3 protein tyrosine kinase)
- PWWP2B (PWWP domain containing 2B)
- MYRF (myelin regulatory factor)
- PRF1 (perforin 1)
- FGF2 (fibroblast growth factor 2)
- LENG9 (leukocyte receptor cluster member 9)
- CLN3 (CLN3 lysosomal/endosomal transmembrane protein, battenin)
- RNF167 (ring finger protein 167)
- IFNGR1 (interferon gamma receptor 1)
- TM7SF3 (transmembrane 7 superfamily member 3)
- ZSCAN29 (zinc finger and SCAN domain containing 29)
- MVK (mevalonate kinase)
- POLE4 (DNA polymerase epsilon 4, accessory subunit)
- FAR1 (fatty acyl-CoA reductase 1)
- LRRK1 (leucine rich repeat kinase 1)
- TMPO (thymopoietin)
- B9D1 (B9 domain containing 1)
- AMOT (angiomotin)
- FAM221A (family with sequence similarity 221 member A)
- ATG4D (autophagy related 4D cysteine peptidase)
- ACVR2A (activin A receptor type 2A)
- SLC38A2 (solute carrier family 38 member 2)
- ZNF624 (zinc finger protein 624)
- UGCG (UDP-glucose ceramide glucosyltransferase)
- ZBTB8A (zinc finger and BTB domain containing 8A)
- SQLE (squalene epoxidase)
- ISL2 (ISL LIM homeobox 2)
- ACVR1B (activin A receptor type 1B)
- PTTG1IP (PTTG1 interacting protein)
- HPCAL4 (hippocalcin like 4)
- PLAUR (plasminogen activator, urokinase receptor)
- NOL12 (nucleolar protein 12)
- DYNLT3 (dynein light chain Tctex-type 3)
- PLEKHB2 (pleckstrin homology domain containing B2)
- CCDC158 (coiled-coil domain containing 158)
- LDLR (low density lipoprotein receptor)
- TRAF3IP2 (TRAF3 interacting protein 2)
- FADS1 (fatty acid desaturase 1)
- ATP6V1F (ATPase H+ transporting V1 subunit F)
- FURIN (furin, paired basic amino acid cleaving enzyme)
- ARHGEF39 (Rho guanine nucleotide exchange factor 39)

Low expression (100):
- MYH2 (myosin heavy chain 2)
- MYL11 (myosin light chain 11)
- PER2 (period circadian regulator 2)
- MYH1 (myosin heavy chain 1)
- PYGM (glycogen phosphorylase, muscle associated)
- NAAA (N-acylethanolamine acid amidase)
- SON (SON DNA and RNA binding protein)
- ZNF184 (zinc finger protein 184)
- ASAH1 (N-acylsphingosine amidohydrolase 1)
- LIPA (lipase A, lysosomal acid type)
- TINAGL1 (tubulointerstitial nephritis antigen like 1)
- FARP1 (FERM, ARH/RhoGEF and pleckstrin domain protein 1)
- PPT1 (palmitoyl-protein thioesterase 1)
- DHRS3 (dehydrogenase/reductase 3)
- FDXACB1 (ferredoxin-fold anticodon binding domain containing 1)
- CLTCL1 (clathrin heavy chain like 1)
- RBX1 (ring-box 1)
- FGF19 (fibroblast growth factor 19)
- DPYSL2 (dihydropyrimidinase like 2)
- SEMG1 (semenogelin 1)
- RGN (regucalcin)
- FBXO10 (F-box protein 10)
- ZNF362 (zinc finger protein 362)
- B4GALT2 (beta-1,4-galactosyltransferase 2)
- TMEM40 (transmembrane protein 40)
- LTBP3 (latent transforming growth factor beta binding protein 3)
- GK5 (glycerol kinase 5)
- PIP (prolactin induced protein)
- CLGN (calmegin)
- VSIR (V-set immunoregulatory receptor)
- PPP1R2 (protein phosphatase 1 regulatory inhibitor subunit 2)
- ENPP5 (ectonucleotide pyrophosphatase/phosphodiesterase family member 5)
- VAMP3 (vesicle associated membrane protein 3)
- PRSS8 (serine protease 8)
- FAM219A (family with sequence similarity 219 member A)
- TTN (titin)
- FSTL3 (follistatin like 3)
- WTIP (WT1 interacting protein)
- EPB41L1 (erythrocyte membrane protein band 4.1 like 1)
- CPN1 (carboxypeptidase N subunit 1)
- TMEM102 (transmembrane protein 102)
- HECW2 (HECT, C2 and WW domain containing E3 ubiquitin protein ligase 2)
- GOLGA4 (golgin A4)
- DGAT1 (diacylglycerol O-acyltransferase 1)
- TCF19 (transcription factor 19)
- PRDM11 (PR/SET domain 11)
- TMC4 (transmembrane channel like 4)
- MDK (midkine)
- CKM (creatine kinase, M-type)
- GLT8D1 (glycosyltransferase 8 domain containing 1)
- ERBB3 (erb-b2 receptor tyrosine kinase 3)
- NCBP2AS2 (NCBP2 antisense 2 (head to head))
- NEIL1 (nei like DNA glycosylase 1)
- FAM13A (family with sequence similarity 13 member A)
- FAM117A (family with sequence similarity 117 member A)
- TTC38 (tetratricopeptide repeat domain 38)
- PHC1 (polyhomeotic homolog 1)
- AZGP1 (alpha-2-glycoprotein 1, zinc-binding)
- FAM241B (family with sequence similarity 241 member B)
- MCM9 (minichromosome maintenance 9 homologous recombination repair factor)
- CLN5 (CLN5 lysosomal BMP synthase)
- XPA (XPA, DNA damage recognition and repair factor)
- TPM1 (tropomyosin 1)
- TBC1D25 (TBC1 domain family member 25)
- CALU (calumenin)
- RBCK1 (RANBP2-type and C3HC4-type zinc finger containing 1)
- ATP6V0A1 (ATPase H+ transporting V0 subunit a1)
- COL2A1 (collagen type II alpha 1 chain)
- LEPROTL1 (leptin receptor overlapping transcript like 1)
- PTGES (prostaglandin E synthase)
- FAM177A1 (family with sequence similarity 177 member A1)
- HEXD (hexosaminidase D)
- CRYM (crystallin mu)
- BCAM (basal cell adhesion molecule (Lutheran blood group))
- PHF20 (PHD finger protein 20)
- TMEM184A (transmembrane protein 184A)
- CACNB3 (calcium voltage-gated channel auxiliary subunit beta 3)
- PDGFRL (platelet derived growth factor receptor like)
- PROCR (protein C receptor)
- RAD51D (RAD51 paralog D)
- HS6ST1 (heparan sulfate 6-O-sulfotransferase 1)
- C18orf32 (chromosome 18 open reading frame 32)
- NMNAT3 (nicotinamide nucleotide adenylyltransferase 3)
- FUNDC1 (FUN14 domain containing 1)
- LMO4 (LIM domain only 4)
- HMGXB4 (HMG-box containing 4)
- TRIM62 (tripartite motif containing 62)
- VAMP2 (vesicle associated membrane protein 2)
- ZNF700 (zinc finger protein 700)
- MT1E (metallothionein 1E)
- PDE8A (phosphodiesterase 8A)
- BAK1 (BCL2 antagonist/killer 1)
- CXCL16 (C-X-C motif chemokine ligand 16)
- DPP4 (dipeptidyl peptidase 4)
- CA3 (carbonic anhydrase 3)
- BLOC1S3 (biogenesis of lysosomal organelles complex 1 subunit 3)
- UQCC6 (ubiquinol-cytochrome c reductase complex assembly factor 6)
- COA5 (cytochrome c oxidase assembly factor 5)
- TFR2 (transferrin receptor 2)
- RABEP1 (rabaptin, RAB GTPase binding effector protein 1)

Set: Darapladib
Link: https://pubchem.ncbi.nlm.nih.gov/compound/9939609
